Ethiprole
Homo sapiens, Enrichr library Proteomics Drug Atlas 2023

Set type: proteins whose abundance changes after treatment with a compound
Resource: https://www.nature.com/articles/s41587-022-01539-0

Up-regulated or higher (146):
- ATN1 (atrophin 1)
- BLOC1S6 (biogenesis of lysosomal organelles complex 1 subunit 6)
- SPATA2 (spermatogenesis associated 2)
- CHCHD1 (coiled-coil-helix-coiled-coil-helix domain containing 1)
- PROSER1 (proline and serine rich 1)
- AMDHD1 (amidohydrolase domain containing 1)
- PRR5 (proline rich 5)
- ZFP36L1 (ZFP36 like 1 zinc finger CCCH-type)
- ZBTB9 (zinc finger and BTB domain containing 9)
- CENPO (centromere protein O)
- ABCB8 (ATP binding cassette subfamily B member 8)
- TTC9C (tetratricopeptide repeat domain 9C)
- QKI (QKI, KH domain containing RNA binding)
- PRF1 (perforin 1)
- TOMM40L (translocase of outer mitochondrial membrane 40 like)
- CBFA2T2 (CBFA2/RUNX1 partner transcriptional co-repressor 2)
- CIZ1 (CDKN1A interacting zinc finger protein 1)
- DNAL4 (dynein axonemal light chain 4)
- CHD6 (chromodomain helicase DNA binding protein 6)
- TMEM102 (transmembrane protein 102)
- SCAND1 (SCAN domain containing 1)
- TUBD1 (tubulin delta 1)
- ZNF691 (zinc finger protein 691)
- ZNF16 (zinc finger protein 16)
- MAST2 (microtubule associated serine/threonine kinase 2)
- CEP290 (centrosomal protein 290)
- CUL9 (cullin 9)
- YAF2 (YY1 associated factor 2)
- ASNSD1 (asparagine synthetase domain containing 1)
- MYO9A (myosin IXA)
- RBSN (rabenosyn, RAB effector)
- TNNI3K (TNNI3 interacting kinase)
- DMWD (DM1 locus, WD repeat containing)
- STIL (STIL centriolar assembly protein)
- SELENOI (selenoprotein I)
- PRRG1 (proline rich and Gla domain 1)
- DENND4A (DENN domain containing 4A)
- KCTD13 (potassium channel tetramerization domain containing 13)
- NPEPL1 (aminopeptidase like 1)
- KLF4 (KLF transcription factor 4)
- SCNM1 (sodium channel modifier 1)
- PTPRK (protein tyrosine phosphatase receptor type K)
- AMOTL2 (angiomotin like 2)
- BBS2 (Bardet-Biedl syndrome 2)
- ATP6V1G1 (ATPase H+ transporting V1 subunit G1)
- HIPK2 (homeodomain interacting protein kinase 2)
- RUNX2 (RUNX family transcription factor 2)
- RFX3 (regulatory factor X3)
- ACTBL2 (actin beta like 2)
- GORAB (golgin, RAB6 interacting)
- ZNF185 (zinc finger protein 185 with LIM domain)
- KAT6B (lysine acetyltransferase 6B)
- ANK2 (ankyrin 2)
- TTN (titin)
- FLYWCH2 (FLYWCH family member 2)
- DUSP14 (dual specificity phosphatase 14)
- EEF2KMT (eukaryotic elongation factor 2 lysine methyltransferase)
- UBE2J2 (ubiquitin conjugating enzyme E2 J2)
- SNAPC2 (small nuclear RNA activating complex polypeptide 2)
- ZDHHC18 (zDHHC palmitoyltransferase 18)
- ZC3H10 (zinc finger CCCH-type containing 10)
- PALB2 (partner and localizer of BRCA2)
- NKX2-8 (NK2 homeobox 8)
- CNTROB (centrobin, centriole duplication and spindle assembly protein)
- SEPTIN7 (septin 7)
- RNASEH2C (ribonuclease H2 subunit C)
- CRAMP1 (cramped chromatin regulator 1)
- RFXAP (regulatory factor X associated protein)
- DOP1B (DOP1 leucine zipper like protein B)
- RAPGEF2 (Rap guanine nucleotide exchange factor 2)
- HYLS1 (HYLS1 centriolar and ciliogenesis associated)
- DMXL2 (Dmx like 2)
- FHOD3 (formin homology 2 domain containing 3)
- GALNT5 (polypeptide N-acetylgalactosaminyltransferase 5)
- PLIN2 (perilipin 2)
- HPS3 (HPS3 biogenesis of lysosomal organelles complex 2 subunit 1)
- TMLHE (trimethyllysine hydroxylase, epsilon)
- DENND3 (DENN domain containing 3)
- ALDH1A1 (aldehyde dehydrogenase 1 family member A1)
- PARD6G (par-6 family cell polarity regulator gamma)
- CALM2 (calmodulin 2)
- AP1S2 (adaptor related protein complex 1 subunit sigma 2)
- SSR1 (signal sequence receptor subunit 1)
- MOSPD1 (motile sperm domain containing 1)
- ABAT (4-aminobutyrate aminotransferase)
- MAGEA2 (MAGE family member A2)
- COL13A1 (collagen type XIII alpha 1 chain)
- FCF1 (FCF1 rRNA-processing protein)
- SLC3A2 (solute carrier family 3 member 2)
- TIMM13 (translocase of inner mitochondrial membrane 13)
- SLC39A11 (solute carrier family 39 member 11)
- DEPDC5 (DEP domain containing 5, GATOR1 subcomplex subunit)
- ZNF655 (zinc finger protein 655)
- TUFT1 (tuftelin 1)
- CAMKMT (calmodulin-lysine N-methyltransferase)
- SELENOK (selenoprotein K)
- BRD10 (bromodomain containing 10)
- CD99 (CD99 molecule (Xg blood group))
- SHROOM1 (shroom family member 1)
- STX17 (syntaxin 17)
- COMMD7 (COMM domain containing 7)
- POLR2M (RNA polymerase II subunit M)
- CEP44 (centrosomal protein 44)
- NFATC3 (nuclear factor of activated T cells 3)
- GINS2 (GINS complex subunit 2)
- TRAF3 (TNF receptor associated factor 3)
- COA6 (cytochrome c oxidase assembly factor 6)
- ANKS6 (ankyrin repeat and sterile alpha motif domain containing 6)
- LAGE3 (L antigen family member 3)
- SLC22A5 (solute carrier family 22 member 5)
- AREG (amphiregulin)
- KMT2B (lysine methyltransferase 2B)
- FAM193B (family with sequence similarity 193 member B)
- EVI5 (ecotropic viral integration site 5)
- FOXC1 (forkhead box C1)
- BRD7 (bromodomain containing 7)
- ZNF714 (zinc finger protein 714)
- YAP1 (Yes1 associated transcriptional regulator)
- CCDC150 (coiled-coil domain containing 150)
- CEP83 (centrosomal protein 83)
- TRAF4 (TNF receptor associated factor 4)
- RAD9A (RAD9 checkpoint clamp component A)
- MED25 (mediator complex subunit 25)
- RPL26 (ribosomal protein L26)
- RIOX1 (ribosomal oxygenase 1)
- PLPP6 (phospholipid phosphatase 6)
- ARHGAP39 (Rho GTPase activating protein 39)
- SGO1 (shugoshin 1)
- METTL18 (methyltransferase 18, RPL3 N3(tau)-histidine)
- CERK (ceramide kinase)
- SHROOM3 (shroom family member 3)
- TCTN2 (tectonic family member 2)
- ENTPD2 (ectonucleoside triphosphate diphosphohydrolase 2)
- INO80C (INO80 complex subunit C)
- IP6K2 (inositol hexakisphosphate kinase 2)
- NMU (neuromedin U)
- FADS1 (fatty acid desaturase 1)
- VEZF1 (vascular endothelial zinc finger 1)
- CHST3 (carbohydrate sulfotransferase 3)
- MSRB2 (methionine sulfoxide reductase B2)
- ARL8A (ARF like GTPase 8A)
- AGGF1 (angiogenic factor with G-patch and FHA domains 1)
- UBN1 (ubinuclein 1)
- RNF216 (ring finger protein 216)
- SH2B1 (SH2B adaptor protein 1)
- RIOK3 (RIO kinase 3)

Down-regulated or lower (145):
AASDH, ABCC5, ABHD17A, ADGRL1, AGAP2, AGPAT2, ALDH3B1, AMOT, ANKRD16, ARL13B, ARL15, ATAT1, ATF3, ATP5PF, ATP7B, AZGP1, BAHCC1, C2CD2L, CCAR2, CCNT2, CDS2, CHKB, CILP2, CLDN3, COBL,
COQ9, CSGALNACT2, CTSH, CYB5B, DMD, DNAH6, EIF2B4, EPHA1, ERO1B, EXT1, FAM120C, FAM234B, FBXO17, FCHSD2, FCSK, FNIP1, FRMD6, FZR1, GATC, GON4L, HAUS2, HGFAC, IFIT3, IQCE, KANK3,
KBTBD7, KDM3A, KDM5A, KHNYN, KLHDC8B, KLHL8, KMT2E, KPNA5, LAMTOR2, LMTK2, MACF1, MAGEA12, MARF1, MAU2, MDM2, MED29, MIEF1, MIF, MOCS1, MRPL35, MRPS18C, MSANTD4, MTUS2, MVB12B, NAAA,
NALCN, NFKBIA, NMI, OTC, OTUD5, PACC1, PCSK6, PDE4DIP, PIK3C2B, PIP, PLD6, POMT2, PPP1R12B, PSMB9, PTGES, PXDN, PYGM, RASSF8, RELB, RNASEL, RP9, RPE, RPP25, S100A5, SEMA6B,
SEMG2, SEPHS2, SERAC1, SERPINB8, SETMAR, SH3PXD2A, SIN3B, SLC1A3, SLF2, SMTN, SNAPC1, SNCA, SNX19, SNX21, SP2, SPRTN, SREBF2, SUPT7L, SYBU, SYNE1, SYTL4, TBC1D14, TINAGL1, TLCD4, TMEM131L,
TMEM177, TMEM222, TMEM263, TNFRSF10D, TNKS, TSPAN14, TTYH3, VPS54, WNT10B, ZBTB38, ZC3H12C, ZER1, ZFPM1, ZKSCAN4, ZNF142, ZNF174, ZNF483, ZNF526, ZNF579, ZUP1
